# methotrexate DB00563 human GSE11440 sample 2543

Organism: Homo sapiens
Source: Enrichr library Drug Perturbations from GEO
Set type: genes differentially expressed after treatment with a drug or compound
Resource: http://www.ncbi.nlm.nih.gov/geo/

Up-regulated or higher (236):
ABLIM1, ACADM, ACTG1, ADAM9, AFG3L2, AGPAT5, AKR1B10, AKR1C1, AKR1C3, ALDH3A1, ALDH3A2, ALDOA, ANKRD27, ANXA2R, ANXA5, AP2M1, AP2S1, ARMCX6, ATF4, ATP1B1, ATP5ME, ATP5MJ, ATP5MK, ATP5PF, ATRAID,
BCCIP, BZW2, C12orf57, CALB2, CAPN2, CAPNS1, CAV1, CAV2, CCNG1, CCNI, CD55, CD59, CD99, CHMP2A, CKB, CKMT2-AS1, CLDN2, CLPTM1L, CMBL, COPB1, COTL1, COX5B, COX6B1, COXFA4, CRIP1,
CRIP2, CTSB, CYP3A5, DAP, DDOST, DGCR6L, DHFR, DHX32, DKK1, DSTN, ECHS1, EDIL3, EEF1A2, EEF1B2, EEF1G, EEF2, EIF1, EIF1AX, EIF2A, EIF2S3, EIF3A, EPB41L4A-AS1, EPHX1, ETFB, FBXO25,
FDFT1, FTH1P5, FTL, FXYD3, FXYD5, GAPDH, GLRX3, GPI, GSTO1, GUK1, H2BC12, H3P6, HADHB, HAPLN1, HEBP1, HERPUD1, HIF1A, HMGCS1, HNRNPA1P10, HPCAL1, IARS2, ID1, ID2, IGFBP7, ITM2B,
KIAA1191, LAPTM4A, LASP1, LOC728825, LPIN2, LTA4H, MDH1, MORC4, MRPL3, MRPL33, MRPL36, MRPL53, MRPS30, MSH3, MSN, MT-CO1, MT-CO3, MTHFD2, MTIF2, MXI1, NDUFB5, NDUFS6, NDUFV2, NEAT1, NME7,
OAT, OCIAD2, OST4, OSTC, P4HB, PAM, PCBP1, PDIA6, PGAM1, PGM1, PHB2, PLOD2, PODXL, PPP1CB, PPP1R1B, PRAG1, PRDX5, PSMD11, PSMD2, PTTG1, RAB1A, RAB25, RABAC1, RBBP7, RGS2,
RPA3, RPL10A, RPL11, RPL12, RPL13, RPL23, RPL3, RPL34, RPL35A, RPL36A, RPL37, RPL41, RPL5, RPL7A, RPLP0, RPLP0P6, RPS14P3, RPS16, RPS18, RPS2, RPS21, RPS23, RPS25, RPS27, RPS27A,
RPS29, RPS3A, RPS4X, RPS7, RPS9, RPSA, S100A11, S100A16, S100A4, SARAF, SEC61G, SFXN3, SH3YL1, SHOC2, SHTN1, SLC25A6, SLC39A10, SLK, SMIM26, SMNDC1, SNRPB, SNRPD2, SPINK1, SPINT2, SRP9,
SSR2, SYT13, TAF7, TCEAL4, TM9SF3, TMED7, TMEM167A, TMEM258, TMSB10, TMSB4X, TOMM20, TOMM7, TPT1, TRIM28, TRMT112, TSC22D1, TSPAN1, TSPAN13, TWSG1, TYMS, UBA2, UFD1, UPF2, UQCR10, UQCRFS1,
UQCRH, USP14, VDAC3, WDR54, XRCC4, YES1, YWHAQ, ZCCHC9, ZDHHC16, ZDHHC6, ZNF511

Down-regulated or lower (364):
ACTN4, ADRM1, AHSA1, ALDH1A1, ALYREF, AMD1, ANLN, ANP32A, ANP32B, ANXA13, ANXA4, AQP3, ARF4, ARHGAP18, ARPC1B, ARPC2, ARPP19, ATAD2, ATIC, ATP1B3, ATP6AP1, ATP6V0B, AURKA, B2M, BANF1,
BCAP31, BRCC3, BST2, BUB1B, C11orf58, C12orf75, C19orf33, C1QBP, CBFB, CCT2, CCT3, CCT6A, CD164, CD24, CDCA7, CDH1, CDK1, CDKN2A, CEACAM6, CENPW, CETN2, CHCHD3, CHORDC1, CIAO2A, CKS1B,
CKS2, COPS5, COX5A, COX6C, CRABP2, CRYBG1, CSE1L, CTNNAL1, CTPS1, CTSH, CYC1, CYFIP1, DCAF6, DCTPP1, DDX18, DDX21, DDX27, DDX39A, DERL1, DHX15, DKC1, DNAJA1, DSCC1, DYNLL1, DYNLRB1,
EEF1D, EIF2S2, EIF3E, EIF3H, EIF3J, EIF4A3, EIF6, ELOC, EMC4, ENC1, ENOPH1, EOLA2, EREG, ESRP1, ETFA, EZH2, F8A1, FABP5, FAM91A1, FANCI, FAU, FBL, FEN1, FMR1, FUNDC2,
GCNT3, GDI2, GGCT, GINS1, GMDS, GNL3, GOT2, GPX1, GTF3A, GTF3C6, H2AZ1, H3-3B, HACD3, HAUS7, HDAC1, HDAC2, HEBP2, HEXB, HLA-A, HLA-B, HLA-C, HLA-F, HLA-G, HLA-J, HMGB3,
HMGN1, HMGN2, HMGN3, HNRNPA3, HNRNPK, HNRNPUL2-BSCL2, HPRT1, HSP90AA1, HSP90AB1, HSPA1B, HSPA8, HSPE1, HSPH1, IARS1, IDH3G, IER3, IFI27, IFI6, IFITM1, IFITM2, IFITM3, IFNGR1, IMPA1, INTS13, IPO7,
IRAK1, ISG15, JPT1, KARS1, KIF5B, KLK11, KLK6, KNSTRN, KRT18, KRT19, KRT20, KRT8, LACTB2, LAMP1, LAP3, LAPTM4B, LBR, LCN2, LDHB, LGALS3BP, LGALS4, LRATD2, LSM7, LY6E, LYPLA1,
LYSMD2, LYZ, MAD2L1, MAL2, MAPK6, MAPRE1, MCM7, MELK, MEST, MIR1244-3, MMGT1, MMP7, MORF4, MORF4L1, MRPL13, MRPL15, MRPL16, MRPL17, MRPL18, MRPL27, MRPL42, MRPS21, MRPS23, MRPS33, MRPS35,
MT-CO2, MT1E, MT1HL1, MT2A, MTHFD1, MTMR1, MUC13, MYL12B, MYO5C, NAE1, NCAPG2, NDUFAB1, NDUFB2, NDUFB9, NELFCD, NGRN, NIPA2, NMB, NMI, NOP10, NOP58, NPTN, NSA2, NUDT4, NUP35,
NUSAP1, OIP5, PABIR2, PABPC1, PABPC3, PABPC4, PAICS, PCBD1, PCLAF, PCNA, PDIA4, PFDN2, PHB1, PIGP, PITPNB, PLP2, PLS1, PLSCR1, PNPT1, PNRC2, POLR2K, PPIB, PPIF, PRC1, PRMT1,
PROM1, PRPS1, PRR13, PRSS2, PSMA1, PSMA4, PSMA7, PSMB8, PSMC3, PSME1, PSME2, PTDSS1, PTGES3, PTMA, PTMAP5, PTPRK, PTS, PTTG1IP, RAB11A, RAB5IF, RAD21, RAN, RANBP1, RBMX, RCC2,
REPIN1, RFK, RNF139, RPF2, RPL10, RPL30, RPL4, RPL7L1, RPL8, RPN1, RPN2, RPS27L, RPS6, RRM1, RRM2, RRS1, RUVBL2, SACK1D, SBDS, SEC11A, SELENOS, SELENOW, SERF2, SERPINA1, SERPINB1,
SETP4, SF3B5, SFN, SIGMAR1, SINHCAF, SLC1A1, SLC25A32, SLC7A5, SLIRP, SMCO4, SNHG6, SNRPA1, SNX3, SOD1, SORD, SPCS1, SRP14, SRSF2, SRSF3, SSB, SSBP1, SSR4, STIP1, SUMO2, SYNCRIP,
TAF1D, TAGLN2, TATDN1, TM4SF4, TMEM54, TOMM5, TOP1, TPD52L2, TPX2, TRMT11, TRMT5, TSG101, TSPAN8, TUBA1B, TUBA1C, TUBA4A, TUBB, TUBB4B, TXNIP, UBB, UBE2C, UBE2N, UBE2S, UBE2T, UCHL3,
UFC1, UHRF1, UTP4, VAMP7, VBP1, VDAC1, VMA21, YBX1, YWHAB, YWHAZ, ZMPSTE24, ZNF706, ZWILCH, ZWINT

Study: GSE11440
